Organism: Mus musculus
Source: Enrichr library RNAseq Automatic GEO Signatures Mouse
Set type: genes differentially expressed between conditions of a GEO RNA-seq study

Up-regulated or higher (250):
Necab1 Tceal8 Gm3755 Ifit3 Mtres1 Gmpr Gm9843 Trim2 Myl1 Ms4a4b Elovl6 Atp1b1 Prim2 Srek1ip1 Gtf3c6 Pole4 Klhl32 Lysmd2 Dnajb3 Hprt1 9930111J21Rik2 Hexim1 Hnmt Cox16 Hsd3b2
Snrpb2 Mtf2 Phkg1 Gm8956 Coq10b Cnbp Mcc Atp5mk Or51ab3 Usp29 Scoc Gm43960 Armc1 Usp33 Naa20 Usp18 Gm42718 Slc6a18 Ca13 Ms4a4c Eif4a2 Pde6a Hnrnpa1 Fam133b Kctd12
C1d Dio2 Rsad2 B4galt6 Tmed5 Cxcl14 Tomm20 Lpl Xaf1 RP23-296K6.1 Rpl27-ps3 Trim12a Zfp770 Evi2a Trdmt1 Ggh Scarb2 Ppif Ms4a6b 2610318N02Rik Fam169a Gm44715 Zfp946 MARC2 Slc12a2
Zfp160 Cmpk2 Zfp938 Bzw1 Yy2 Tm2d1 Gm14659 mt-Co3 Lclat1 Ppp2ca Syap1 G3bp2 Rbmx2 Gm13339 Zfp943 Gm11868 Ppil1 Txlng Dnajc15 H2-T23 Larp7 Asb16 GM17555 Rgs2 Naa30
Gm7889 Ube2v2 Rbm39 Bst2 GM21967 Gm12669 Ifit1 Mtdh Sf3b6 B3galt2 Pde3a Nsrp1 Zfp994 Zdhhc21 Gm43540 Elmod2 H3f3b Lbh Perm1 Epsti1 Etfrf1 Acsl1 Gm37102 Ube2e1 Mx1
Msantd4 Gm8355 Zfp949 Atp5mg Gsta4 Wtap Ly6e H2-T22 Dnajc25 Ndufab1-ps Ntn4 Gpx8 Gvin-ps4 Rbm3 Fsaf1 Rpl23a-ps3 Prdm5 Ndufa5 Gm10053 Cycs Tnfrsf26 Ap1s2 Gja1 Mphosph8 Atxn1 Ndufc2
Rtp4 Gm28438 Tmem161b Psma6 Gbp3 Herc6 Gm17655 Eif2ak2 Mob1b Nol7 Armcx5 Cfap418 Cfap36 Gm9385 Hnrnpa3 Itga4 Ucp1 Htatsf1 Yipf5 Cript Gm9797 Purb Sass6 Bfar Prpf38a
Gm43302 Elovl3 Cd59a Snrpe Zpbp Rsl24d1 Irf7 Ms4a4d Rpl36a-ps3 Gng5 Slc25a17 mt-Co2 Apod Fgf9 Phf11b Bhlhb9 Picalm Actr10 Ppp1r2 GM20721 Hmgn5 Ifi27l2a Llph-ps2 Arxes2 Ighg2b
Arxes1 Spcs1 Ifit3b Maip1 Dnah3 Psma1 Cldn1 Bckdhb Cmpk1 Srsf3 St3gal5 Rpsa-ps9 Zmat2 Lgals3bp Serp1 Dhx58 Taf9b Cyrib Ifi44 Kpna2-ps Zfp959 Cav1 Sub1 Nmb Kng2
Ro60 Crls1 Isg15 Ppp6c Dcun1d5 Apmap Pla2g12a Kng1 Pex13 Mx2 Rbx1 Rbis Atp5pb Lrrc52 Rpl22l1 Insl6 Med6 Rnf144a Sppl2a Ifit2 Tefm Gm11225 Trim21 Mlf1

Down-regulated or lower (250):
Aacs, Abca2, Abcc1, Ace, Actn1, Actn4, Acvrl1, Adamts9, Adcy9, Adgrl2, Adnp, Ago2, Ahnak, Akap12, Amotl1, Ampd2, Ano1, Aox1, Arhgap21, Arhgap31, Asap2, Aspg, Atp11a, Atp6v0a1, Atxn2l,
B4galt5, Bahcc1, Bahd1, Baiap2, Bcl7a, Bcl9l, Bcorl1, Bcr, Bicd2, Bnc2, C2cd3, CAAA01147332.1, Cbl, Ccng2, Cdh5, Celsr2, Chi3l1, Cic, Clu, Cog1, Col12a1, Col18a1, Col1a1, Col5a3, Col6a1,
Col6a2, Col6a3, Cpeb1, Csf1, Csf3r, Cspg4, Ctdsp2, Cyp4f17, Ddhd1, Dgkd, Dlg5, Dnajb1, Dnmbp, Dnmt3a, Dop1b, Dst, Dtx2, Dusp4, Dym, Dync1h1, Ece1, Eif4ebp1, Eif4ebp2, Ep300, Epb41l1,
Epn2, Ern1, Errfi1, Esyt1, Fam13a, Fam177a2, Fasn, Fat1, Fbxo31, Fgfr1, Flnb, Fn1, Foxp4, Fry, Galnt2, Ggn, Gm12715, Gm14288, Gm15801, Gm16042, Gm17324, GM20671, Gm2223, Gm2574, Gm28035,
Gm4202, Gm45234, Gm5138, Gm6750, Gm7694, Gm7862, Gm8783, Gramd4, Grb14, Gtf3c1, Hcn2, Hectd4, Hivep3, Hr, Hsd3b7, Hspg2, Igfbp7, Il17rc, Inf2, Itga3, Itga5, Josd1-ps, Kctd15, Kif13b, Kmt2a,
Kmt2c, Kmt2d, Lctl, Lrp1, Lrrc8a, Ltbp4, Macf1, Maml3, Mamld1, Map2k3, Mapkapk3, Med12, Mgat4b, Mical2, Micall1, Mknk2, Mlxipl, Mtcl2, Myh9, Myo1d, Myo9b, N4bp2l1, Nab2, Nav2, Nbas,
Ncor2, Ndst1, Niban2, Nid2, Nos1ap, Notch2, Nr1d1, Nudt18, Numa1, Olr1, P2rx5, Pakap, Pcp2, Pdzd2, Phf2, Pi4ka, Pitpnm2, Pkn3, Pkp2, Plec, Plekhg3, Plekhm2, Plod2, Plxna1, Ppp1r9b,
Prdm10, Prpf8, Prrc2a, Prrc2b, Pgf, Ptpn23, Ptprf, Ptprs, Rbpj-ps3, Rhou, Rnf24, RP23-218K15.5, Rps6kl1, Rubcn, S1pr3, Scd1, Scd2, Sema3f, Sema6d, Serpine1, Setd1b, Sh3gl1, Sipa1l2, Sipa1l3, Slc22a3,
Smarcc2, Smurf1, Sned1, Sorl1, Spen, Spsb1, Srrm2, Ssh1, Stat5a, Stat6, Stk40, Supt3, Svep1, Syne2, Synj2, Tet3, Tgfbr2, Tgm2, Thbs1, Tie1, Tjp3, Tll1, Tln1, Tmem131, Tmem82,
Tnc, Tnpo2, Tns2, Tnxb, Trarg1, Trio, Trip10, Trp53i11, Trrap, Tspan18, Ubap2, Ubr4, Uchl1, Vasn, Vat1l, Vcl, Vps13c, Vwf, Xylt1, Zbtb16, Zcchc2, Zfyve1, Zmiz1, Zswim4, Zxda

Gene set: Gdt Il-17Rc Innervation Thermogenesis GSE144255 1
Study: GSE144255
